Gene set: CPC008 HT29 6H-ncgc00184716-01-10.0
Species: Homo sapiens
Database: Enrichr library LINCS L1000 Chem Pert
Set type: genes differentially expressed after treatment with a drug or compound
Resource: https://clue.io/

Up-regulated or higher (90):
- ACRV1 (acrosomal vesicle protein 1)
- ADA2 (adenosine deaminase 2)
- ADCY1 (adenylate cyclase 1)
- AGK (acylglycerol kinase)
- AHNAK (AHNAK nucleoprotein)
- ARHGAP12 (Rho GTPase activating protein 12)
- ARHGEF9 (Cdc42 guanine nucleotide exchange factor 9)
- ASF1A (anti-silencing function 1A histone chaperone)
- ATP1B2 (ATPase Na+/K+ transporting subunit beta 2)
- ATP2B2 (ATPase plasma membrane Ca2+ transporting 2)
- ATP2B3 (ATPase plasma membrane Ca2+ transporting 3)
- ATP2C1 (ATPase secretory pathway Ca2+ transporting 1)
- B4GALT4 (beta-1,4-galactosyltransferase 4)
- BBS4 (Bardet-Biedl syndrome 4)
- C1QA (complement C1q A chain)
- C1QB (complement C1q B chain)
- CASQ2 (calsequestrin 2)
- CCHCR1 (coiled-coil alpha-helical rod protein 1)
- CCKBR (cholecystokinin B receptor)
- CCR2 (C-C motif chemokine receptor 2)
- CD84 (CD84 molecule)
- CDC25B (cell division cycle 25B)
- CEP68 (centrosomal protein 68)
- CHD7 (chromodomain helicase DNA binding protein 7)
- CLU (clusterin)
- CMPK1 (cytidine/uridine monophosphate kinase 1)
- CNIH4 (cornichon family member 4)
- CNTN1 (contactin 1)
- CPM (carboxypeptidase M)
- CRLF3 (cytokine receptor like factor 3)
- CSH1 (chorionic somatomammotropin hormone 1)
- DEGS1 (delta 4-desaturase, sphingolipid 1)
- DIPK2B (divergent protein kinase domain 2B)
- DNAH17 (dynein axonemal heavy chain 17)
- DNAH6 (dynein axonemal heavy chain 6)
- DOP1A (DOP1 leucine zipper like protein A)
- DPP3 (dipeptidyl peptidase 3)
- DTNA (dystrobrevin alpha)
- DYNC1LI2 (dynein cytoplasmic 1 light intermediate chain 2)
- EFNA5 (ephrin A5)
- ENSA (endosulfine alpha)
- EPS8L1 (EPS8 signaling adaptor L1)
- FKBP4 (FKBP prolyl isomerase 4)
- FN1 (fibronectin 1)
- GCNT2 (glucosaminyl (N-acetyl) transferase 2 (I blood group))
- GNAS (GNAS complex locus)
- GOLGA1 (golgin A1)
- GPR173 (G protein-coupled receptor 173)
- GPR176 (G protein-coupled receptor 176)
- GTSE1 (G2 and S-phase expressed 1)
- HAVCR1 (hepatitis A virus cellular receptor 1)
- HEATR1 (HEAT repeat containing 1)
- HEBP1 (heme binding protein 1)
- HLF (HLF transcription factor, PAR bZIP family member)
- HLTF (helicase like transcription factor)
- HOXA11 (homeobox A11)
- IL6ST (interleukin 6 cytokine family signal transducer)
- IQGAP1 (IQ motif containing GTPase activating protein 1)
- ITGA2 (integrin subunit alpha 2)
- ITGA2B (integrin subunit alpha 2b)
- KCND2 (potassium voltage-gated channel subfamily D member 2)
- LHCGR (luteinizing hormone/choriogonadotropin receptor)
- LRRC15 (leucine rich repeat containing 15)
- MIA2 (MIA SH3 domain ER export factor 2)
- MOG (myelin oligodendrocyte glycoprotein)
- NABP1 (nucleic acid binding protein 1)
- NFIB (nuclear factor I B)
- NOP14-AS1 (NOP14 antisense RNA 1)
- NR0B1 (nuclear receptor subfamily 0 group B member 1)
- NR0B2 (nuclear receptor subfamily 0 group B member 2)
- OGFRL1 (opioid growth factor receptor like 1)
- OPLAH (5-oxoprolinase, ATP-hydrolysing)
- P2RY13 (purinergic receptor P2Y13)
- P4HTM (prolyl 4-hydroxylase, transmembrane)
- PGRMC1 (progesterone receptor membrane component 1)
- PLS1 (plastin 1)
- RALGDS (ral guanine nucleotide dissociation stimulator)
- RASA3 (RAS p21 protein activator 3)
- RETREG2 (reticulophagy regulator family member 2)
- RMND5B (required for meiotic nuclear division 5 homolog B)
- RNASE1 (ribonuclease A family member 1, pancreatic)
- SIRT3 (sirtuin 3)
- SMG7-AS1 (SMG7 antisense RNA 1)
- SPAG7 (sperm associated antigen 7)
- SYNRG (synergin gamma)
- TBC1D1 (TBC1 domain family member 1)
- YJU2B (YJU2 splicing factor homolog B)
- ZBTB38 (zinc finger and BTB domain containing 38)
- ZC3H7B (zinc finger CCCH-type containing 7B)
- ZNF148 (zinc finger protein 148)

Down-regulated or lower (101):
- GRIK1 (glutamate ionotropic receptor kainate type subunit 1)
- MEIS3P1 (Meis homeobox 3 pseudogene 1)
- HHLA1 (HHLA1 neighbor of OC90)
- TCP11L1 (t-complex 11 like 1)
- H2BC14 (H2B clustered histone 14)
- AHI1 (Abelson helper integration site 1)
- ADO (2-aminoethanethiol dioxygenase)
- CYP1A2 (cytochrome P450 family 1 subfamily A member 2)
- CEP57 (centrosomal protein 57)
- CREBZF (CREB/ATF bZIP transcription factor)
- DR1 (down-regulator of transcription 1)
- IDS (iduronate 2-sulfatase)
- TNFRSF4 (TNF receptor superfamily member 4)
- COG4 (component of oligomeric golgi complex 4)
- APPBP2 (amyloid beta precursor protein binding protein 2)
- VAPB (VAMP associated protein B and C)
- ECEL1 (endothelin converting enzyme like 1)
- ANKRD27 (ankyrin repeat domain 27)
- ARHGAP26 (Rho GTPase activating protein 26)
- DLG5 (discs large MAGUK scaffold protein 5)
- HDGFL3 (HDGF like 3)
- COQ8A (coenzyme Q8A)
- DNAJC16 (DnaJ heat shock protein family (Hsp40) member C16)
- BRD4 (bromodomain containing 4)
- EPB41L1 (erythrocyte membrane protein band 4.1 like 1)
- NPRL2 (NPR2 like, GATOR1 complex subunit)
- RHOV (ras homolog family member V)
- CLTC (clathrin heavy chain)
- ITGB5 (integrin subunit beta 5)
- ALG12 (ALG12 alpha-1,6-mannosyltransferase)
- TDRD3 (tudor domain containing 3)
- CALM1 (calmodulin 1)
- CTBP2 (C-terminal binding protein 2)
- TSPAN3 (tetraspanin 3)
- MT1G (metallothionein 1G)
- CDH6 (cadherin 6)
- INPP5D (inositol polyphosphate-5-phosphatase D)
- CHN2 (chimerin 2)
- CNOT7 (CCR4-NOT transcription complex subunit 7)
- DNAI1 (dynein axonemal intermediate chain 1)
- KAZN (kazrin, periplakin interacting protein)
- CDC45 (cell division cycle 45)
- ZNF10 (zinc finger protein 10)
- KAT7 (lysine acetyltransferase 7)
- PRY (PTPN13 like Y-linked)
- DAPK3 (death associated protein kinase 3)
- GPATCH3 (G-patch domain containing 3)
- H3C8 (H3 clustered histone 8)
- MAP2K2 (mitogen-activated protein kinase kinase 2)
- CTSE (cathepsin E)
- HACL2 (2-hydroxyacyl-CoA lyase 2)
- CSNK1A1 (casein kinase 1 alpha 1)
- GRIK2 (glutamate ionotropic receptor kainate type subunit 2)
- TAOK2 (TAO kinase 2)
- PRDM16 (PR/SET domain 16)
- COMMD8 (COMM domain containing 8)
- IL1B (interleukin 1 beta)
- ATP6V0E2 (ATPase H+ transporting V0 subunit e2)
- TRIB3 (tribbles pseudokinase 3)
- KHDRBS3 (KH RNA binding domain containing, signal transduction associated 3)
- ITFG1 (integrin alpha FG-GAP repeat containing 1)
- ENTREP3 (endosomal transmembrane epsin interactor 3)
- ADCY9 (adenylate cyclase 9)
- VAT1 (vesicle amine transport 1)
- GDPD5 (glycerophosphodiester phosphodiesterase domain containing 5)
- FOXD3 (forkhead box D3)
- COG7 (component of oligomeric golgi complex 7)
- TRIB1 (tribbles pseudokinase 1)
- BMP15 (bone morphogenetic protein 15)
- NBR1 (NBR1 autophagy cargo receptor)
- PPP6R1 (protein phosphatase 6 regulatory subunit 1)
- EHD3 (EH domain containing 3)
- ACRV1 (acrosomal vesicle protein 1)
- TCF20 (transcription factor 20)
- FADS1 (fatty acid desaturase 1)
- MTCL1 (microtubule crosslinking factor 1)
- BMP4 (bone morphogenetic protein 4)
- PCM1 (pericentriolar material 1)
- CAPZB (capping actin protein of muscle Z-line subunit beta)
- ELAVL1 (ELAV like RNA binding protein 1)
- HRH1 (histamine receptor H1)
- EGFR (epidermal growth factor receptor)
- FOXF1 (forkhead box F1)
- CYP2C9 (cytochrome P450 family 2 subfamily C member 9)
- TCERG1 (transcription elongation regulator 1)
- DDX3X (DEAD-box helicase 3 X-linked)
- OXSM (3-oxoacyl-ACP synthase, mitochondrial)
- CENPQ (centromere protein Q)
- ADNP (activity dependent neuroprotector homeobox)
- GUF1 (GTP binding elongation factor GUF1)
- CARD8 (caspase recruitment domain family member 8)
- FAM13A (family with sequence similarity 13 member A)
- PRR15L (proline rich 15 like)
- CAMSAP2 (calmodulin regulated spectrin associated protein family member 2)
- DOCK6 (dedicator of cytokinesis 6)
- NCR3 (natural cytotoxicity triggering receptor 3)
- ADSL (adenylosuccinate lyase)
- G0S2 (G0/G1 switch 2)
- CEP85 (centrosomal protein 85)
- ANK2 (ankyrin 2)
- CD200 (CD200 molecule)
